# Neurological pain disorder C0423704 rat GSE18803 sample 212

Organism: Rattus norvegicus
Source: Enrichr library Disease Perturbations from GEO
Set type: genes differentially expressed in disease samples or models against controls
Resource: http://www.ncbi.nlm.nih.gov/geo/

Up-regulated or higher (411):
RT1-DMb, LOC100910973, Plxnb2, Mospd3, Csk, RT1-DMa, Klhl6, Antxr2, Fuca1, Crk, Jun, Hck, Glb1, Cib1, Elavl1, Plac8, LOC100362543, Rcan1, Ngfr, Cdk1, Rgs10, Coro1a, Nfkb1, Timp1, Rplp0,
Gask1b, Cx3cr1, Ifitm3, Mvp, Kpna2, Pdyn, Tpp1, Npc2, LOC100362824, Parp9, Atf3, Eif4e2, Kif22, Grn, Limd2, Itpkb, Cmtm7, Ctsz, Slco2b1, Tes, Slc39a1, RT1-CE12, Mrps6, Cfb, Mgst1,
Psme1, Fcer1g, Gfra1, C1h19orf12, Stx7, Ostf1, Apbb1ip, Gmfg, Fbxw4, Slc15a3, Jpt1, Bmp2k, Mylk, C1qc, Cd53, Ptpn18, Serpina3n, Dhodh, Aqp4, Lgals3bp, Ccr5, S100a4, Cd68, Lasp1, Necap2,
Myo1b, Bst2, Rps12, Picalm, Calcrl, Pla2g4a, Tep1, Cd48, Pm20d2, Cst3, B2m, Rps5, Fcgr2al1, Ifitm1, Bhlhe41, Gfap, Ptbp1, Sirpa, Lgals9, Xdh, Uhmk1, LOC500013, Itga7, Sh3bgrl3, Oplah,
Glmp, Pabpc1, Kcne3, Prkd3, Scamp2, Phyhd1, Stk4, Hexb, Clec4a3, Parp1, Naaa, Scpep1, Mcl1, Msn, Ctsh, Xiap, Abcc3, Sting1, P2ry6, Trpc6, Elk3, Manba, Klf6, Rsad2, Il6r,
C1qa, Slc6a5, Stk10, Lyz2, Ciao2a, Ugt1a7c, Lcp1, Il13ra1, Stat4, C1qb, Fam107a, Hmox1, Glipr1, Vasp, Mims2, Htatip2, Irf1, Cxcl13, Il4r, Mdfic, Sdf2l1, Tspo, Inpp5d, Samd9l, Pros1,
Chsy1, Eif2ak3, Slfn3, Myd88, Hspb8, Gng10, Sspn, Ifi30, Acvr1, Cebpb, Ifngr1, Cacnb4, Marcks, Csf1r, Hhip, Serping1, Lrg1, Cracr2b, Naprt, Cbfb, Cd4, RT1-S3, A2m, Mapkapk3, Arhgap27,
Parp14, Sec24d, Ptprc, Hspb1, Gns, Clic1, P2ry12, Nln, Stk17b, Fam111a, Tmem176a, Sla, Rnaset2, Rpl10, Vav1, Man2a1, Pdlim4, Vash1, Gpsm3, Nnt, Fabp7, Dcxr, Spp1, Ptpn6, Lgmn,
Man1a1, Vps37a, RT1-A3, Fcgr3a, Laptm5, Cyba, Cfh, Mt2, Casp1, Ehbp1l1, Ifgga2l1, Arpc1b, Cd302, Pycard, Itih3, Mpeg1, Cd74, Rnf213, Fgf1, C9orf72, Cybc1, Scn9a, Arhgdib, Rrm2, Tnfrsf1a,
St14, Rreb1, Nrp1, P2ry14, Axl, Bid, Ino80e, Fermt3, Fmnl3, Gsta1, Cotl1, Pygl, Hmgb2, Mef2c, Icam1, Ly86, Ezr, Piezo1, Fxyd5, Arap1, Ncf1, Gadd45a, Il17ra, Clec10a, Rap1b,
Psmb9, Gm2a, Myh9, Rlim, Bin2, Ms4a6bl1, Mob1a, Bcl2a1, Ppp1r18, Cxcl16, Golm1, C1s, Mapkapk2, Kif5a, Grxcr1, Tmem123, Dnase2, Zfp36, Resf1, Cul5, RT1-Ba, Ehd4, Irf7, Prkcd, Tgif1,
Oas1a, Cyfip1, Akap13, Prph, Gnb4, Slc7a7, Tspan8, Tnfrsf12a, Lcp2, Crispld2, Nt5e, Pdpn, Serpinb1a, Mlxipl, Dusp6, Tspan14, Pld4, Ctsc, Trim5, Dap, Litaf, Prmt2ip, Tmem176b, Itgam, Ctss,
LOC688090, Rbpj, Syngr2, Sp110, Psmb8, Reg3b, Nek6, Tgfb1, Smim15, Tyrobp, Ccl5, Arhgap25, Fcgr2b, Arhgap17, Zfp36l1, Eva1b, Pkn1, C3, Lhfpl2, LOC685305, Hk2, Ncan, Sh2b3, Tln1, Prpf4b,
Zfp36l2, Cp, Prr13, Spint2, Colgalt1, Arrdc1, Ifngr2, RT1-Da, Plek, Irf8, Skap2, Pgghg, Tnfaip8, Usp12, LOC100365106, Nfe2l2, C4a, Anxa3, Aprt, Cd38, Smndc1, Ccnb2, Man2b1, Rhoq, Rassf4,
Ccl2, Calca, Slc29a3, Gadd45g, Cpsf4, Tmem100, Slc14a1, Rgs2, Mx1, RT1-T24-4, Gbp2, Tgfbr1, Edem2, Grm7, Plin2, Cmtm6, Gusb, Plekhf2, Ucp2, Rab13, Arhgap4, Lgals3, Btg1, Aif1, Apobec1,
Ptprj, Stat3, Evi2b, Dtx3l, Rac2, Gpnmb, Lyn, Ggta1, Vgf, Vps13c, Cd37, Sat1, Maoa, Smad2, Eed, Slc6a6, RT1-Bb, Ptpn1, RT1-Db1, Samd9, Tax1bp3, Oaf, Card9, Eif4ebp2, Cybb,
Psmb10, Adap2, Ret, Eif2ak2, Leprot, Rin3, Mylip, Vsir, Map3k1, C2cd2, Il18

Down-regulated or lower (189):
Abcg4, Acot13, Acvr2b, Adgrb1, Aifm3, Alas2, Amigo1, Apln, Aqp9, Arg1, Arhgef25, Arl2, Arl6ip4, Asb6, B3gat3, B4galnt1, Bcar1, Bex1, Bles03, C1qtnf4, Ca4, Cacna2d3, Cacnb3, Cacng2, Ca11,
Ca12, Cby1, Ccl27, Ccndbp1, Ccne1, Cdh22, Cdkn1c, Cercam, Cgnl1, Chac1, Chat, Chpf, Col1a1, Col4a1, Col4a2, Col6a2, Coro6, Cpt1c, Crabp1, Crlf1, Crtac1, Cryl1, Ctnnal1, Dapk2, Dnajc4,
Dpysl4, Dscam, Eef1akmt1, Epb41l1, Fabp3, Farp2, Fbxl15, Fn3k, Fxn, Fxyd3, Fxyd6, Gfm1, Gpc3, Gpx2, Grm4, Gse1, Gsta4, Gstm1, Gulp1, Hcn2, Hdhd3, Hoxb8, Hoxc8, Hpca, Hs3st2,
Hsd11b1, Hsf4, Hspa1a, Hspa1b, Ighmbp2, Impa2, Inpp5a, Ipo4, Iqsec2, Isoc2b, Itgae, Itpk1, Kcnj14, Kcnk2, Kctd17, Klf15, Lama4, Lin7b, LOC100365715, LOC100910433, Spaca6, Tedc1, Epop, Lrrc49, Lsm11,
Lum, Ly6h, Mal2, Mapk12, Mfap4, Mmp17, Mrpl21, Mrps27, Mustn1, Mvd, Neurl4, Nid2, Nos1ap, Npy, Nrgn, Orc4, P2rx6, Pcbd1, Pet100, Pf4, Pick1, Pih1d1, Pitpnm2, Pknox2, Pla2g2a,
Plpp7, Pnck, Polr2h, Pomgnt2, Pomk, Pop5, Ppa2, Ppp1r13b, Ppp1r1b, Psmg3, Ptgds, Rbm18, Rbm38, Rbp4, Cplane1, Eml6, Rex1bd, Phaf1, Rimbp2, Rmdn3, Rnf112, Rnf25, Rprm, Rtel1, Ryr2,
S100a9, Setd6, Sfrp2, Siral2, Slc27a2, Slc27a4, Slc4a1, Slc4a3, Slc5a7, Slc6a13, Slco1c1, Sorcs2, Sox13, Sptbn4, Stbd1, Susd4, Tac3, Tekt1, Tex264, Tgfb3, Tjap1, Tlcd1, Tle1, Tm7sf2, Tmem33,
Tnfrsf11b, Tnnc2, Tp53i11, Trappc9, Trpc3, Tsc2, Ttc9b, Tuba8, Urgcp, Usp28, Vac14, Vegfb, Vstm4, Zfp341

Study: GSE18803
